Organism: Mus musculus (genes given as human orthologs)
Source: Harmonizome dataset RummaGEO Gene Perturbation Signatures
Set type: gene perturbation
Association: gene-gene perturbation associations by differential expression of genes across RNA-seq samples from NCBI GEO
Measurement: gene expression by RNA-seq

Increased expression (342):
ABITRAM ABTB2 ACCS ACLY ACSS2 ACTN1 AEN AGL AKAP4 AKIRIN2 ALG8 ALKBH1 ANGPTL8 ANKRD1 ANKRD13C ARID5A ARL4C ASH1L ATF1 ATG16L2 ATP11B AVPR1A BAZ1B BCAR1 BCL6
BCLAF3 BEND4 BEST2 BMAL1 BMP15 BNIP1 BTAF1 C18orf63 C3orf18 C3orf62 CAMK2D CAPRIN2 CBR4 CCDC120 CCN1 CDC73 CDIN1 CDK12 CFTR CHD2 CIMAP1C CISH CKB CNPY3 COL11A2
COL15A1 CPEB2 CREG2 CRKL CTTNBP2 CUL3 CXCL12 CYLD DCAF1 DCDC2 DCLK1 DDX24 DDX27 DEPDC5 DERL3 DGLUCY DHCR7 DLGAP1 DNAJA3 DPM2 DPY19L3 DUSP10 DUSP13A DUSP14 DUSP8
EARS2 EDRF1 EFCAB3 EGR1 EGR4 EIF5 ELAC2 ELAVL1 EMX2 EPC1 EPHA2 EPHA4 ERCC6 FAF1 FAM110B FAT2 FBXW4 FGD3 FILIP1L FITM2 FLRT3 FLVCR1 FOS FOSB FOSL1
FOXJ3 FUBP1 FZD5 G0S2 GADD45B GAPT GDNF GEMIN5 GFM2 GHDC GJA5 GPNMB GPRASP1 GRB14 GRHL3 H1-2 H1-4 H2AC25 H2AC4 H3C1 H3C13 HEPHL1 HEXB HK2 HNRNPM
HNRNPU HSD17B7 HSP90AB1 HSPA2 HSPA4 HSPBAP1 HSPH1 IFRD1 IGSF10 IGSF9B IL11 IL13RA2 INKA2 INO80 INPP4B INTS10 INTS6 ISG20L2 ITGAV ITIH1 ITIH3 JCHAIN KBTBD7 KCNJ11 KCNK5
KDM2B KDM5C KHDC4 KHDRBS3 KLF6 LELP1 LEO1 LHFPL2 LRIG1 LRRC27 LUC7L LYST MAP2 MAP3K14 MDM2 MDN1 MED13 METTL2A METTL4 METTL8 MGAT5B MIX23 MMAA MRPL17 MRPS16
MS4A2 MSX2 MTERF4 MTHFD1 MYC NAA15 NABP1 NAIF1 NFIL3 NFYA NOL11 NPAS2 NPY NRCAM NRG1 NRSN1 NT5M NUDT18 NUDT4 NUP50 NUP98 OPA3 OSBPL5 OTUD1 OXTR
P2RX5 PAPOLA PAPSS2 PARP2 PDCD11 PDK4 PDS5A PGAP1 PGLYRP2 PHLDA3 PHTF2 PKNOX1 PLAGL1 PLK2 PLPPR5 PNRC1 POLR2M PPP1R10 PPP1R12A PPP1R12B PPP1R15A PPP2R2A PPP4R2 PRKCI PROCA1
PRPF19 PRPF38B PSIP1 PSPC1 PTH1R PTK2 PTRH1 PWP2 RAB3GAP2 RALGAPA1 RASL11B RBM25 RBM5 RELB RIMS4 RND1 RNF122 RPS27A RRP12 RYBP SACK1G SAE1 SAMD14 SAXO6 SC5D
SDF2L1 SECISBP2 SEMA3A SFPQ SHC4 SIMC1 SLC18B1 SLC20A1 SLC25A1 SLC25A25 SLC26A1 SLC4A7 SLC5A3 SLC7A6OS SND1 SNTB2 SPG11 SPMIP1 SPON2 SPTY2D1 SRBD1 SRRM4 STIP1 STRBP STUM
STX11 STXBP4 SUPT3H SUPV3L1 SUZ12 SYT12 TAB2 TADA2A TAF15 TARDBP TCFL5 TECTA TERB1 TGIF2 THADA THBS1 THOC6 TIAL1 TIMM9 TMEM89 TMPRSS9 TNC TNFRSF10B TNFRSF12A TNFSF13B
TNFSF15 TOMM40L TOP1MT TP53BP1 TPCN2 TRAF1 TRIM17 TRPC5 TSHR TTC4 TWIST1 UBAP1 UBE2E2 URB2 UTS2R WDFY2 WDR33 WDR4 WDR70 WRAP53 WSB1 XK XPNPEP3 XRCC6 YRDC
YTHDC1 YTHDF3 ZBTB17 ZBTB21 ZBTB24 ZBTB9 ZFAT ZHX2 ZKSCAN5 ZMAT1 ZMYND15 ZNF507 ZNF672 ZNF827 ZRANB3 ZSCAN22 ZSWIM4

Decreased expression (368):
A4GALT ABHD17C ABTB1 ACAA1 ACKR2 ACTN4 ACVR1B ADIPOR1 AFF1 AGER AKT3 ANXA6 APC APP ARHGAP10 ARL14EP ARPIN ATP10A ATP1A1 ATP1B1 ATP2B1 B3GNT3 B3GNT7 B4GALT1 BCAM
BCAN BCL2L1 BCL2L2 BECN1 BHLHE41 BICC1 BMF C1orf210 C1QTNF1 C5orf15 CA4 CAPN2 CAPZB CARMIL1 CCBE1 CCDC149 CCL17 CCL22 CCNY CD14 CD33 CD80 CD93 CDC42BPG CDC42EP5
CDIPT CDK6 CDKN1B CDYL CENPB CGN CH25H CHI3L1 CILK1 CLCN7 CLDN1 CLEC7A CLIC4 CLIP4 CNOT12 CNPPD1 COL4A3 CPEB3 CPM CPNE6 CPT1A CRACD CRACDL CSRP1 CTTN
CYB561 CYB5R3 CYP2F1 CYP4V2 CYTH3 DAB2 DAPK3 DBP DCSTAMP DCXR DDHD1 DDX23 DMXL2 DNAJC14 DOC2B DOCK5 DTD2 DTNA DUSP23 DUSP7 DYRK2 EHD1 EHD4 EIF4G1 ENDOD1
ENPP4 EPB41 EPHA1 EPHX1 EPPK1 ERBB3 F10 F7 FABP1 FAM107A FAM76A FAM89A FEZ2 FIBIN FKBP5 FLOT2 FMNL2 FPR1 FPR2 FRAT1 FTH1 FZD6 FZR1 GALNT18 GLMP
GLUL GNMT GNPTAB GPR146 GRAMD2A GRIA3 GTF2A1L H6PD HDAC4 HECTD3 HIF3A HIVEP3 HLF HMGCS2 HS3ST1 HTR2C HYAL1 IFNAR2 IFNGR2 IL1A IL1B IL34 ILK INPP5B INPP5K
IQGAP1 ITGA3 ITGA7 ITGA9 ITGAX ITIH4 JADE2 KALRN KAZN KCNN3 KCTD1 KCTD10 KCTD12 KDSR KIF13A KLF13 KLHL2 KLHL21 KLHL23 KLHL24 LCN2 LIFR LIMA1 LMCD1 LPAR3
LPCAT1 LRP12 LRP2 LY75 LZTR1 MAF1 MAN2A1 MAP3K3 MAP3K6 MAPK13 MAPK3 MARCKS MAT1A MCEMP1 MCTP1 MED9 MID1IP1 MINDY1 MLC1 MOCS1 MOSMO MPIG6B MS4A8 MTCH1 MXD4
MYO18A MYO1C MYRIP NAPSA NAXD NFE2L1 NMB NNAT NOX1 NR1D1 NR1D2 NR1H2 NRAS NRP2 NT5E NTN4 NUDT22 OLR1 OS9 OSBPL2 P2RX1 P2RY14 P2RY2 P4HA2 PCOLCE2
PDE9A PDGFRA PDZD8 PDZK1IP1 PER2 PER3 PFKP PGM2L1 PIK3R6 PILRA PIM1 PITPNB PKNOX2 PLAC9 PLET1 PLP2 PLPP1 PLXNA2 PLXNB2 PNPLA5 PORCN PPP3CA PRDM1 PRDX5 PRKCH
PROZ PSKH1 PTGS1 PTPN13 PTPRF QSOX1 RAB12 RAB15 RALBP1 RAPGEF3 RAPGEF4 RASGEF1A RASL10B RBMS2 RFFL RHPN2 RIN2 RIN3 RNASET2 RNF144B RNF145 RNF180 RPS6KA1 RSPH14 SARS1
SAV1 SCNN1A SEMA4A SERINC2 SETD3 SETD7 SFT2D2 SFTA2 SGPP2 SGSM3 SH2D3C SHC1 SLC11A2 SLC13A3 SLC16A9 SLC22A5 SLC25A10 SLC34A2 SLC35F6 SLC36A4 SLC39A2 SLC39A4 SLC43A3 SLC49A4 SLC52A3
SLC5A1 SLC6A9 SLC7A2 SLC9A2 SLC9A4 SLCO2A1 SNTB1 SORCS2 SORD SOWAHC SOWAHD SPINT1 SPRYD3 SSMEM1 ST6GALNAC2 STEAP2 STON1 SULF2 SULT1A1 SUSD4 SV2B TACC1 TAGLN2 TBC1D2B TCF23
TCF7L2 TCN2 TEF TEX11 TFDP2 TG TIMP3 TINAGL1 TM9SF1 TMC4 TMEM132D TMEM164 TMEM243 TMEM254 TMEM50A TMEM59 TMOD1 TMPRSS4 TMTC1 TMUB2 TNFRSF9 TOB2 TOLLIP TPM3 TRAK2
TRIM29 TRIP10 TRPV6 TSKU TSPAN4 TTC5 UBALD2 VAV3 VNN1 WIPF3 WNT10B WRNIP1 XDH XPOT ZBTB42 ZBTB48 ZFYVE1 ZFYVE21

Gene set: GSE199606_6_v_4_csf2_mouse
wt 4h lung sex female strain c57bl/6n treated ricin time (h) 4 wild type cells vs ko 12h lung sex female strain c57bl/6n treated ricin time (h) 12 csf2ra / cells (RummaGEO, )
Study: GSE199606
Link: https://rummageo.com/term-search?q=GSE199606
